Organism: Homo sapiens
Source: Harmonizome dataset LINCS L1000 CMAP CRISPR Knockout Consensus Signatures
Set type: gene perturbation
Association: gene-gene associations by differential expression of gene A following perturbation of gene B
Measurement: gene expression by L1000 assay

Increased expression (250):
COPS7A, SPRED2, CEBPA, PLK1, NVL, AMDHD2, FASN, GAL, PODXL, CNPY3, L1CAM, C4BPA, RGS5, SEPTIN10, SKIC2, CXCL9, HOMER2, MYH11, RETREG1, SPINK1, NOP2, SLC29A1, OBSL1, FOXM1, CD40,
CDCA3, USP7, EPS8, ADO, ID1, NCOR2, MAOA, RFTN1, LUM, PMM2, KIF20A, MBOAT7, PON3, GPC1, TLN1, ADCY1, PRKCSH, ERBB3, SCARB1, AURKB, TCF4, CACNA2D2, GNAI1, ENPP2, ATN1,
ARNT2, BRD4, FIS1, MUC4, CD320, DNMT1, CSK, CD1E, TENT4A, YBX3, WDR7, A2M, PHB2, SFTPB, PMF1, FSD1, ACSL1, BCAP31, GNMT, SDC2, TMC6, CCDC86, EEF1A2, BRD9, FXYD6,
SLCO4A1, PI4KA, FKBP4, EXOSC7, DPYSL3, FARSA, IRAK1, GTSE1, APMAP, TRIO, RET, MMP2, UBAP2L, FCER2, CD81, STEAP3, AKT1, ORC1, IPO9, FAM13A, AKAP8, TPI1, SRM, TNK2, MET,
LRRC47, C3, INTS1, BMP2, SFTPD, LIMD2, DHX9, RNF126, DDX39A, KLHDC3, TROAP, PKN1, TACC2, NXN, MSMB, SLC38A1, CD1B, DEGS1, DCAF15, LMNB2, PRPF19, MAZ, MGAT4B, TULP3, TACC3,
ZNF395, LIMCH1, CBS, CIT, ILF3, RBPMS, PEX5, DOCK9, LONP1, TOMM40, TMEM204, EIF3B, CENPB, LAMB3, ADISSP, MAPKAPK2, RBPJ, FBP1, LPCAT1, FOXE1, SFTPA2, DDX11, ETFB, INA, NPTX2,
SDHA, PHC1, CRLF1, WDR62, BAG1, FUS, BCAT2, IPO13, ZNF787, HPN, TBCD, PAK4, RANGAP1, ARID1A, MCM5, PRPF31, FANCE, BCL7A, ANGPTL4, CALCA, ELAC2, HIP1, MYBL2, FANCG, MAP7,
PDE4A, NOC2L, NUCB1, TNFRSF1A, TNS1, SHMT1, RERE, RANBP3, FRS2, UPF1, BHLHE41, HAUS7, TLE2, PSMC3, RAC3, GPC3, USP5, PCSK1, POLG2, GGA1, PGS1, HNRNPAB, RXRA, PBX3, VPS16,
SNRPA, GPX3, VGF, NAP1L4, VAC14, TWF2, SFTPC, SH3BGRL, LPCAT3, USP13, MBL2, DGS2, SPRY4, ZNF580, SLC17A9, EHD3, EHBP1L1, BPIFA1, SEMA5A, SDHAP1, POLD1, CNOT3, TPSAB1, EIF4H, KIF5B,
SYP, PAFAH1B1, SLC39A6, NAXD, MCCC2, NSD2, NELL2, TRPM4, TESK1, GPRC5C, RGCC, CGA, SETBP1, SLC27A3, CYP2B6, FAAP100, MCF2L, RNASEH2A, PA2G4, OLFM1, C4BPB, FBXL14, CXCL14, PPP5C, AP3B2

Decreased expression (250):
DKK1, IFI27, IFI44L, IFITM1, S100A8, S100P, IFI6, PTGER4, ALDH1A1, EFEMP1, CSTA, S100A9, IFI44, ANXA1, IFIT1, ARPP19, TUBB2A, ALOX5, MX1, GCA, KLK6, RSAD2, RNASE1, HMGCS1, CD69,
AREG, LXN, OLFM4, OAS2, LCN2, RHOB, S100A7, HERC5, MT1E, SELL, CYP1B1, CALB1, IFIT3, COCH, ALCAM, F2RL1, ZBTB10, IFIT5, HERC6, EFHD1, THBS1, PIP5K1B, CKS2, SAT1, OAT,
ANXA3, ALDH1A3, PHLDA1, KRT23, TPD52L1, GPR65, MSMO1, LYZ, SSBP2, RRAGD, PITX3, EFNB2, FGFBP1, DEFB1, TSPAN7, C5AR1, ISG15, SLC16A4, CXCL8, IFITM2, BCL2A1, PI3, PPBP, CXCL12, MAN1A1,
HEPH, SLC16A1, AK4, GLIPR1, BDH2, ARAP2, C1GALT1, CHST15, AOC1, HS2ST1, AKR1C3, FXYD3, GATA6, TPBG, SMURF2, KYNU, GSTM3, FCGBP, FCN1, CADM1, MGAM, REG3A, EPCAM, GLRX, GJA1,
NEBL, DNAJB9, ANK2, OLFML3, EAF2, GPM6B, SLC12A2, ERAP2, AIF1, HSPA2, MS4A4A, CLU, VCAM1, MT1G, CCN2, STK38L, KLF10, S100A14, SPP1, CD59, PELI2, ISG20, PHYH, CCNA1, IRF9,
REEP5, APOBEC3G, KRT19, NCF2, RPS27L, SERPINB2, PLAU, LTBP1, RARRES1, PTHLH, SRGN, GATM, COL5A2, TM4SF1, GPRC5A, CASP1, ENPP4, SFN, KLF2, LMCD1, AKR1B10, HTR2B, F2R, RIGI, FKBP1B,
TRPS1, CLIC5, GALNT10, DLK1, IFIT2, ACKR3, COL14A1, PENK, ARID4A, SERPINE2, PLOD2, MT1H, HSPB1, PLK2, S100A12, ECM2, PSMB9, SRPX2, GALC, LTF, TGFBR3, RHOBTB1, HTRA1, CNN3, SLC15A2,
HOMER1, NRCAM, IL33R, SEC23A, SGPP1, SEC61G, HIGD1A, DAXX, FEZ1, ITGAM, IFT25, HERPUD1, MERTK, RCAN1, PRR5L, TRIM22, LSM5, ERLIN2, SRPX, RFK, MSR1, DPEP1, EREG, SGCB, BMP4,
PCP4, LGMN, FRMD4B, ABCA8, CFI, WDR47, GLS, LAMB1, SH3BGR, F13A1, FEZ2, MT2A, B3GNT2, STAB1, MT1HL1, FCGR3B, COX5B, AHNAK2, KLK8, SIGLEC1, PON2, STOM, ETNK1, FGF9, DEFA5,
CYTIP, KLK10, COL21A1, FAM171A1, SRC, FAS, SPTBN1, IGFBP5, SCRG1, SLC39A4, CRYAB, TSPAN31, WT1, CTBS, MAP3K8, IFIH1, HCLS1, CPA3, ZEB2, SAP30, PCDH9, MYBPC1, DDX60, SERPINB1, CEP170

Set: CDKAL1
CDK5 regulatory subunit associated protein 1-like 1. The protein encoded by this gene is a member of the methylthiotransferase family. The function of this gene is not known. Genome-wide association studies have linked single nucleotide polymorphisms in an intron of this gene with susceptibilty to type 2 diabetes. [provided by RefSeq, May 2010] (NCBI Entrez Gene Database, 54901)
Link: https://ncbi.nlm.nih.gov/gene/54901
